Organism: Homo sapiens
Source: BioGRID ORCS
Library: Brunello (human) (CRISPRn, knockout, Cas9)
Format: Pool, positive selection
Genes scored: 19115
Analysis: MaGeCK
Hit criterion: Score.1 (FDR) < 0.25
Study: Grodzki M (2022), PMID 35086559

Hits (49):
- SEC63 (SEC63 protein translocation regulator): FDR 0.000825
- PIK3C3 (phosphatidylinositol 3-kinase catalytic subunit type 3): FDR 0.000825
- TP53 (tumor protein p53): FDR 0.000825
- CDH2 (cadherin 2): FDR 0.000825
- LYSET (lysosomal enzyme trafficking factor): FDR 0.000825
- EDC4 (enhancer of mRNA decapping 4): FDR 0.000825
- Non-Targeting: FDR 0.00165
- WDR7 (WD repeat domain 7): FDR 0.00165
- CCZ1 (CCZ1 vacuolar protein trafficking and biogenesis associated): FDR 0.00165
- SMCHD1 (structural maintenance of chromosomes flexible hinge domain containing 1): FDR 0.00315
- BAX (BCL2 associated X, apoptosis regulator): FDR 0.00315
- UVRAG (UV radiation resistance associated): FDR 0.00619
- DNM2 (dynamin 2): FDR 0.00647
- WASL (WASP like actin nucleation promoting factor): FDR 0.0209
- TBC1D7 (TBC1 domain family member 7): FDR 0.0347
- DAZ3 (deleted in azoospermia 3): FDR 0.0387
- FBXW10 (F-box and WD repeat domain containing 10): FDR 0.0644
- NPRL3 (NPR3 like, GATOR1 complex subunit): FDR 0.0668
- RMC1 (regulator of MON1-CCZ1): FDR 0.0798
- ZNF100 (zinc finger protein 100): FDR 0.0798
- NF2 (NF2, moesin-ezrin-radixin like (MERLIN) tumor suppressor): FDR 0.0798
- KPTN (kaptin, actin binding protein): FDR 0.0798
- INTS12 (integrator complex subunit 12): FDR 0.0798
- CCM2 (CCM2 scaffold protein): FDR 0.0798
- SLC8A1 (solute carrier family 8 member A1): FDR 0.0798
- XPO5 (exportin 5): FDR 0.0798
- LIN28B (lin-28 RNA binding posttranscriptional regulator B): FDR 0.0812
- ALG5 (ALG5 dolichyl-phosphate beta-glucosyltransferase): FDR 0.108
- CTSL (cathepsin L): FDR 0.108
- UBE2Q1 (ubiquitin conjugating enzyme E2 Q1): FDR 0.108
- CIMIP1 (ciliary microtubule inner protein 1): FDR 0.137
- TMEM154 (transmembrane protein 154): FDR 0.139
- CT45A2 (cancer/testis antigen family 45 member A2): FDR 0.147
- SMIM11 (small integral membrane protein 11): FDR 0.147
- FGFR1 (fibroblast growth factor receptor 1): FDR 0.164
- FAM107B (family with sequence similarity 107 member B): FDR 0.188
- NUDT15 (nudix hydrolase 15): FDR 0.196
- SLC33A1 (solute carrier family 33 member 1): FDR 0.204
- TAPT1 (transmembrane anterior posterior transformation 1): FDR 0.204
- UFM1 (ubiquitin fold modifier 1): FDR 0.205
- KBTBD6 (kelch repeat and BTB domain containing 6): FDR 0.219
- ZNF146 (zinc finger protein 146): FDR 0.219
- GPATCH1 (G-patch domain containing 1): FDR 0.222
- ZNF577 (zinc finger protein 577): FDR 0.25
- ALG9 (ALG9 alpha-1,2-mannosyltransferase): FDR 0.25
- EPN1 (epsin 1): FDR 0.25
- UGGT2 (UDP-glucose glycoprotein glucosyltransferase 2): FDR 0.25
- SEC14L1 (SEC14 like lipid binding 1): FDR 0.25
- SLC5A10 (solute carrier family 5 member 10): FDR 0.25

Screen: Increased resistance to virus in HEK293T/ACE2, Virus: SARS-CoV-2 (Strain UF-1) 0.01 MOI
A genome-wide CRISPR screen was carried out in HEK293T-hACE2 cells to identify host factors required for SARS-CoV-2 infection.|(File 6 HEKSARS 0.01 initial infection: MAGeCK HEK293T-Ace2 SARS-CoV-2 Low MOI 0.01 initial infection day 13)
Cells: HEK293T/ACE2 (Embryonic Kidney Cell Line)
Setup: Virus Exposure, 13 Days, Virus: SARS-CoV-2 (Strain UF-1) 0.01 MOI
Phenotype: response to virus
